Organism: Homo sapiens
Source: Harmonizome dataset NIBR DRUG-seq U2OS MoA Box Gene Expression Profiles
Set type: drug perturbation
Association: gene-drug perturbation associations by differential expression of gene following drug perturbation
Measurement: gene expression by RNA-seq

Increased expression (57):
HSPB1, MYL6, KRT17, MYL2, CRYAB, TNNT1, RNF223, DDAH2, RABAC1, CLU, MVP, C19orf33, C1orf198, RBP1, SELENOM, MAGED1, ID3, TAGLN, A1BG, VPS28, MYL9, MDK, GUK1, CRABP2, MFAP2,
SELENOW, RHOB, PDLIM1, CKB, COX6B1, PHPT1, TMSB10, SCAND1, RNF187, MAGED2, ROMO1, YIF1B, ANXA2, BLVRB, COMTD1, NAA38, NDUFA3, TMEM256, LGALS4, TMEM160, NEURL3, CNFN, TNNI3, RHOC, TMSB4X,
KRT34, S100A10, LAMTOR4, BLOC1S1, IL32, FXYD6-FXYD2, SH3D19

Decreased expression (25):
TGM2, COTL1, ETV4, MYEOV, ETV5, FHL2, MT2A, ITGB5, HMGA1, IPO4, DNAJC5, FOXD1, HSP90AB1, ISCU, TMEM51, CDH4, RAN, HNRNPAB, PRPF19, PABPC4, RBM10, COASY, NDEL1, AMIGO2, CAV1

Gene list: BC-33-BM51_1uM
Dose=1uM, 5-fluoro-2-(2-fluoro-4-methylsulfanylanilino)-N-[(2S)-2-hydroxypropoxy]-1-methyl-6-oxopyridine-3-carboxamide, Mitogen-Activated Protein (MAP) Kinase Kinase (MEK) Inhibitors;Inhibitors of Signal Transduction Pathways targeting MAP2K7 (Novartis, 16666652)
Link: https://pubchem.ncbi.nlm.nih.gov/compound/16666652
